Set: CPC010 HCC515 6H-BRD-A18725729-10.0
Species: Homo sapiens
Database: Enrichr library LINCS L1000 Chem Pert
Set type: genes differentially expressed after treatment with a drug or compound
Resource: https://clue.io/

Up-regulated or higher (72):
CHD8, NRXN2, INVS, NR0B2, HOMER2, CEP290, KDM4A, HAUS5, HHEX, CYP51A1, KRT12, APBA1, TANK, MELK, ARL6IP1, ANXA2P2, ZC3H7B, IL27RA, WFDC8, KIF18B, CCL25, CPD, TCP11L1, IGHM, ANXA2P1,
ARHGEF3, DCAF11, ZSCAN2, CLIP1, HSPH1, ITGB5, CACNA1I, CEP76, EDA, UTP14A, DGCR11, ZBTB24, GOLGB1, HUS1, BSPRY, UBE3B, GTF2H3, HNF4G, LAP3, CRBN, NPAS2, KCNJ12, CAPN10, C5, SIRT3,
WASHC3, BMP10, JPT2, TCP10L3, HSP90B1, HLF, PTK2B, PAX4, HNRNPA3, NREP, AASS, AKR1B1, SUB1, PLCE1, NR0B1, TBC1D1, ZNF586, TRIM13, ZSCAN18, DICER1, TLCD3A, ARIH1

Down-regulated or lower (58):
- ABCA6 (ATP binding cassette subfamily A member 6)
- ACOT7 (acyl-CoA thioesterase 7)
- AKR1C1 (aldo-keto reductase family 1 member C1)
- ANAPC5 (anaphase promoting complex subunit 5)
- API5 (apoptosis inhibitor 5)
- ARF4 (ARF GTPase 4)
- ARHGAP35 (Rho GTPase activating protein 35)
- ARID4B (AT-rich interaction domain 4B)
- ARID5B (AT-rich interaction domain 5B)
- ARRB2 (arrestin beta 2)
- ASAP3 (ArfGAP with SH3 domain, ankyrin repeat and PH domain 3)
- ASMT (acetylserotonin O-methyltransferase)
- ATG12 (autophagy related 12)
- AURKA (aurora kinase A)
- BABAM2 (BRISC and BRCA1 A complex member 2)
- BAIAP3 (BAI1 associated protein 3)
- BLNK (B cell linker)
- BLOC1S1 (biogenesis of lysosomal organelles complex 1 subunit 1)
- BNIP3L (BCL2 interacting protein 3 like)
- CA4 (carbonic anhydrase 4)
- CAPNS1 (calpain small subunit 1)
- CASP10 (caspase 10)
- CD33 (CD33 molecule)
- CD8B (CD8 subunit beta)
- COL4A3 (collagen type IV alpha 3 chain)
- COMMD8 (COMM domain containing 8)
- CPNE6 (copine 6)
- CTSD (cathepsin D)
- CTSE (cathepsin E)
- CYP2A7 (cytochrome P450 family 2 subfamily A member 7)
- DEPDC5 (DEP domain containing 5, GATOR1 subcomplex subunit)
- DLEC1 (DLEC1 cilia and flagella associated protein)
- DLGAP1 (DLG associated protein 1)
- GLRX (glutaredoxin)
- GNAS (GNAS complex locus)
- GTF2E2 (general transcription factor IIE subunit 2)
- HDAC6 (histone deacetylase 6)
- HESX1 (HESX homeobox 1)
- IPO13 (importin 13)
- IPO9 (importin 9)
- JMJD6 (jumonji domain containing 6, arginine demethylase and lysine hydroxylase)
- MVB12B (multivesicular body subunit 12B)
- PCM1 (pericentriolar material 1)
- PIK3R4 (phosphoinositide-3-kinase regulatory subunit 4)
- PTPN21 (protein tyrosine phosphatase non-receptor type 21)
- RETREG2 (reticulophagy regulator family member 2)
- SCP2 (sterol carrier protein 2)
- SLC75A1 (solute carrier family 75 member 1)
- SMNDC1 (survival motor neuron domain containing 1)
- STAT5B (signal transducer and activator of transcription 5B)
- ZNF783 (zinc finger protein 783)
- ZNF79 (zinc finger protein 79)
- ZNF862 (zinc finger protein 862)
- ZNHIT2 (zinc finger HIT-type containing 2)
- ZNHIT3 (zinc finger HIT-type containing 3)
- ZNHIT6 (zinc finger HIT-type containing 6)
- ZPBP (zona pellucida binding protein)
- ZSCAN12 (zinc finger and SCAN domain containing 12)
